Organism: Homo sapiens
Source: Harmonizome dataset LINCS L1000 CMAP Chemical Perturbation Consensus Signatures
Set type: small molecule perturbation
Association: gene-small molecule associations by differential expression of gene following small molecule perturbation
Measurement: gene expression by L1000 assay

Increased expression (4):
PSME1, TLR4, SMAD3, TLR8

Decreased expression (4):
GAPDH, PAN2, PRKCH, SFRP5

Set: BRD-K81224183
